# PIK3C2G

Organism: Homo sapiens
Source: Harmonizome dataset LINCS L1000 CMAP CRISPR Knockout Consensus Signatures
Set type: gene perturbation
Association: gene-gene associations by differential expression of gene A following perturbation of gene B
Measurement: gene expression by L1000 assay

phosphatidylinositol-4-phosphate 3-kinase, catalytic subunit type 2 gamma. The protein encoded by this gene belongs to the phosphoinositide 3-kinase (PI3K) family. PI3-kinases play roles in signaling pathways involved in cell proliferation, oncogenic transformation, cell survival, cell migration, and intracellular protein trafficking. This protein contains a lipid kinase catalytic domain as well as a C-terminal C2 domain, a characteristic of class II PI3-kinases. C2 domains act as calcium-dependent phospholipid binding motifs that mediate translocation of proteins to membranes, and may also mediate protein-protein interactions. This gene may play a role in several diseases, including type II diabetes. Alternative splicing results in multiple transcript variants. [provided by RefSeq, Jan 2014] (NCBI Entrez Gene Database, 5288)

Increased expression (250):
RPS4Y1, AKR1C3, CXCL14, DERA, SNAP25, DCK, CEMIP, SLC1A1, DKK1, PCNA, MEN1, HOPX, TMEM230, ALDH5A1, TLCD3A, CIAO3, NEBL, NRCAM, DNTT, AQP1, IFI44L, DHDDS, BBOX1, TM9SF3, CEACAM6,
KHDRBS3, ALDH1A1, COG7, NRN1, LPAR1, HHEX, LXN, TGFBR3, SLC2A5, TPM4, SPOCK1, GCA, CAMK2N1, NEDD9, DOK5, SERPINB1, SLC16A4, SLC15A2, PRUNE2, AMACR, SLC4A4, KCNJ16, DAB2, SPINK2, RHOB,
TRAM1, ENPP1, CD69, S100P, CD99, ABCB1, DNAJA3, EIF1AY, SELENOP, NNMT, PITX3, MAN1A1, ACAA2, KDM5D, STOM, ADIRF, CXCL12, CTNNA2, FAR2, PDE4D, TBC1D31, GAP43, PCSK1, PCP4, ACOX2,
DDX11, HBD, GJA1, CLDN10, F3, CDH1, LYZ, LMCD1, PSME1, POU4F1, PLA2G2A, BCAS1, ZFP36L2, RARRES1, NME4, SCGB1D2, UGDH, MRPL57, TENT5A, EMX2, RNASET2, ATP8A1, AHR, RGCC, AKR1C2,
IFI27, CFI, ADA, NMU, MKNK1, LMO3, SYBU, SERPINA3, CAMP, MSLN, ANOS1, SNX5, DNAJC12, FCER1A, PLN, LRP2, PLSCR1, MAP7, ENG, NPIPB3, PCMTD2, PCK1, DMTF1, KCNJ15, SLC47A1,
FBXL2, VSNL1, CRYAB, BLNK, PMP2, JAG1, CX3CR1, FAM171A1, ANGPT1, CXADR, SH3YL1, SOX9, ANG, FRZB, STK32B, TCF7, MANSC1, SPINK5, C1QBP, IFI6, CYB5A, GPR37, BCL11A, GNG11, STMN2,
ASPA, TCTA, APMAP, CA4, LAPTM4A, TMEM50B, TSPAN13, CASP2, AQP4, S100A8, COBLL1, PPP1R3C, GATM, STEAP1, OPHN1, PTPRM, CFB, MAP2K6, ZMIZ1, STK38L, LIPC, QPCT, FLRT3, NARS2, HSDL2,
BAALC, MTCL1, FERMT1, AGA, GINS1, FOXC1, SNX7, THBS2, IGLL1, B4GALT6, AGT, PON2, SLC35A5, FABP7, KBTBD11, POLR2D, MGST3, GUSBP3, ENPP2, MOG, HPGDS, MS4A12, ATP5F1C, ABHD6, TGFBI,
TXN, SMAGP, SLC38A2, TMEM168, ABHD17B, PRKCQ, OAT, STAT1, PRSS3, TOX, SERPINB9, AGTR1, MT1M, ENPP4, INPP5D, CANX, DENND3, ABHD10, GLCE, MXRA8, PARM1, GBA3, LTF, RPL14, ARHGAP15,
P2RY14, SELENBP1, TYRP1, BDNF, AFP, CEACAM7, PCSK6, HPRT1, YWHAH, CRABP1, ADGRA3, ELANE, GPSM2, PTPRN2, ATP10D, KAZN, TXNDC9, ISG15, AKR1C1, LACTB2, MAGT1, FLT3, ZNF652, NPR3, MOBP

Decreased expression (249):
MAGEA3 XIC SFRP1 BST2 PLAT POU2AF1 DUSP5 UCP2 ANO1 NUPR1 RB1 AMDHD2 BRD4 BEX3 GBP2 MAGEA12 MAFB SLC7A7 NOTCH2 TNFAIP2 TRIB2 GPATCH8 MNAT1 MMP12 PRKAR2B
PODXL LAMB3 ATF3 TCEAL9 ACP5 CDK5RAP3 TRIP6 ALDH1A2 LCP1 TNIP1 IFI30 PFKM RELB EMP3 CXCL13 ABCF3 IGHMBP2 CHP1 TNFRSF17 ARL4A GOLGA8A KRT17 PLK2 ENAH GNA11
RUNX3 SLPI KRT18 ATP6V0B MICALL1 ARG2 CBS SRPK2 IER5 BEX4 ZC3H12A PLAUR RPS6KA5 RUBCN C5AR1 NIBAN1 NBPF10 PFKFB3 IKBKE EGR1 YARS1 FOSL1 SOBP DMXL2 PALLD
CLGN PDE2A SYNM GSDME GRAMD2B UPP1 TNNT1 CELF1 LGALS1 CD14 NFKBIE GCH1 MPPED2 PNMA1 MXI1 CRISPLD2 SLC43A3 MICB NID1 PEG3 RPS6KA1 DAXX MAGEA1 SKIC2 IL10RA
VNN1 SCPEP1 MGLL SIDT2 FOSB ACOT7 NKX3-1 INPPL1 BTG2 PIM2 SOX4 FXYD6 FTSJ3 C2CD2 BIK KANK2 CD1D SIK3 NACC2 HIP1R AP1S2 ANKRD11 CBX1 KLHL21 MEX3D
ENO2 SLC7A8 CES1 BTBD3 CCL20 MOCOS GPR88 PLPP2 FOXF1 TIMP1 RRAGD SAMHD1 GPRASP1 SERPINB4 DAZAP1 FABP4 STUB1 CCDC69 CYTH1 WARS1 CDA CCL8 LRP12 BAG3 NR4A1
MMP11 CHD4 SPINK1 PLD3 IL1B IL1RN B4GALT3 GADD45B LAMC2 ILK SMARCD3 CXCL1 HOOK2 CTSK PARP2 IL7R BRD2 MTMR11 CYB5R1 MBTPS1 CSRP3 PRDM1 DGKZ KLF5 PHLDA1
ARAP1 CX3CL1 SF3B2 RIT1 RTN3 ESYT1 DNAJB2 AIM2 STIP1 MAP7D1 SF3B4 ZCCHC14 SHMT2 INSL3 VPS37B AP2M1 LMNA RNF8 IL6 STC1 NFIC MEOX1 PLAU CASP1 EGR3
AKR1B1 MET ITGA3 ZNF148 SNAPC1 ZNF532 PRDX2 JCHAIN TRIM29 CD36 CD163 RBFOX2 RRP12 BIRC3 OASL PELO SMAD7 VCAN HOMER1 USP47 CSTB EIF4H WWC3 DOCK9 MAPK1IP1L
PHF21A GBA1LP ARHGEF2 CHST2 S100A2 IFRD1 VIM CXCL8 SUSD6 IQCE ACIN1 NCOA1 MCM7 HSPA4L LDLR NFKBIB SFN GREM1 PKM CTSL PAEP GTF2H4 PRKCZ CNN1

Link: https://ncbi.nlm.nih.gov/gene/5288
